Set: STK36
Species: Homo sapiens
Database: Harmonizome dataset CM4AI KOLF21J CRISPRi Gene Perturbation Atlas
Description: serine/threonine kinase 36. This gene encodes a member of the serine/threonine kinase family of enzymes. This family member is similar to a Drosophila protein that plays a key role in the Hedgehog signaling pathway. This human protein is a positive regulator of the GLI zinc-finger transcription factors. Knockout studies of the homologous mouse gene suggest that defects in this human gene may lead to congenital hydrocephalus, possibly due to a functional defect in motile cilia. Because Hedgehog signaling is frequently activated in certain kinds of gastrointestinal cancers, it has been suggested that this gene is a target for the treatment of these cancers. Alternative splicing of this gene results in multiple transcript variants. [provided by RefSeq, Aug 2011] (NCBI Entrez Gene Database, 27148)
Set type: gene perturbation
Association: gene-gene perturbation associations by differential expression of gene A following perturbation of gene B
Measurement: gene expression by RNA-seq

Increased expression (254):
C3AR1, FGF21, CYP26A1, PIK3R6, MUSTN1, ROM1, FGF18, B3GNT8, EPHA3, COL9A2, GLB1L2, G0S2, CRIP2, OAF, RGL4, TSNAXIP1, RNF112, PTPRQ, CDC42EP1, SPATS1, PARP15, LCN2, FXYD3, CAPN9, TXLNB,
DDX47, PRR19, SCGN, FLI1, ARHGAP30, BRINP2, FGF23, ANKRD34A, TRIM77, C11orf86, LYNX1, SULT1A3, SLC6A2, SIRPB2, PROB1, CA9, TRIM64B, HES2, TLDC2, PANO1, FGF9, TPH1, CCR10, ABRA, ISLR2,
EVPL, GYS2, GBP4, PCDH8, C1orf146, MEIKIN, COPZ2, CRYGA, ATOH7, OXT, CPLX3, GRP, PSTPIP1, TEX53, PNLIPRP2, LDB3, SIM1, RD3, C20orf202, IGSF22, SAG, LY6K, REP15, GPR35, CAPN3,
PSPN, SPEGNB, LINC02268, C17orf114, C1orf232, MINDY4B, SPDYE9, CPLANE2, CCN3, VSIR, LRRN4CL, ASIC3, GPR85, MAG, VSX2, MAGEB1, CLDN5, TMIE, RAB41, ERAS, TMEM212, ELF4, C3orf80, CALCA, FCER2,
LRRC71, PCK1, S100P, EXOC3L1, PIWIL3, GLP2R, TLR7, APOBEC3H, GOLGA7B, CFAP74, RESP18, FAT2, F10, CCDC70, ZSCAN4, FNDC1, APBB3, TEX26, SLC38A8, CASS4, CASQ2, WNT7B, ISL2, DHH, PGR,
PEBP4, TREH, LOXHD1, ZDHHC11B, CDH22, ADGRA1, LDLRAD2, HPX, F2RL2, FAIM2, SLC14A1, KCNF1, GRIN1, CPA2, SSC5D, PKHD1L1, ABHD1, LRRK2, OCM, BIN2, SYTL3, SIGLEC15, GPRC5D, ZNF319, IFNK,
ANXA8, FRMPD1, TGM7, GOLGA8R, TMEM215, VMO1, SPEF1, FOSB, C2CD2L, BHLHA15, ANKRD33, C20orf144, SUN3, POF1B, VWF, POTEF, SAMD5, CACNA2D4, ADAM21, SERHL2, ZNF829, RPL27, ZNF510, DNAH10, IDH2,
C6orf47, LYG1, RPL29, CUEDC2, DOK4, HSPA9, LAYN, U2SURP, NETO2, UBB, RPL7, SCOC, RPS9, EEF1G, ERGIC3, ADGRD1, IFI16, KCNH4, PPP1R3D, DEPDC7, ADGRA2, GNG3, HYAL3, DOC2B, SIK1,
MRPL22, ZIK1, PSMB3, PSMD6, CFAP141, GTF3A, AKIP1, NTSR1, CYP2C8, RPL13A, KIF1C, TENM2, LEPROTL1, IPO8, SLC17A6, CIROZ, MARCHF9, PFN1, RPS15A, RPL3, RTN4, STMP1, HSPA4, MICAL1, GOT1,
CNBP, MRPS24, APLP2, FAM229B, TMSB4X, RPS6, NCAPH2, PMF1, PPP1R13L, TRAF6, IGBP1, CASP10, NOXA1, LYPD1, CPEB2, LGALS3, NEK5, HLA-B, DCAF12, ID3, PSME3, PCDH18, C3orf52, PEPD, NAP1L1,
PTMS, SLC25A43, SLC45A4, CADM4

Decreased expression (128):
- GMPPA (GDP-mannose pyrophosphorylase A)
- TTC39A (tetratricopeptide repeat domain 39A)
- PRELID3A (PRELI domain containing 3A)
- TOMM40L (translocase of outer mitochondrial membrane 40 like)
- MANSC1 (MANSC domain containing 1)
- SEC14L6 (SEC14 like lipid binding 6)
- ALOX12B (arachidonate 12-lipoxygenase, 12R type)
- ZNF446 (zinc finger protein 446)
- TSKS (testis specific serine kinase substrate)
- AQP1 (aquaporin 1 (Colton blood group))
- ZNG1F (Zn regulated GTPase metalloprotein activator 1F)
- CRYGB (crystallin gamma B)
- RNASE4 (ribonuclease A family member 4)
- PRB2 (proline rich protein BstNI subfamily 2)
- HAPLN1 (hyaluronan and proteoglycan link protein 1)
- ZNF582 (zinc finger protein 582)
- CYP3A43 (cytochrome P450 family 3 subfamily A member 43)
- PADI4 (peptidyl arginine deiminase 4)
- MST1R (macrophage stimulating 1 receptor)
- CR1 (complement C3b/C4b receptor 1 (Knops blood group))
- SLC26A11 (solute carrier family 26 member 11)
- NAGS (N-acetylglutamate synthase)
- KISS1R (KISS1 receptor)
- FAM86B2 (family with sequence similarity 86 member B2)
- TNFSF4 (TNF superfamily member 4)
- SHC2 (SHC adaptor protein 2)
- ZEB2 (zinc finger E-box binding homeobox 2)
- TMEM176A (transmembrane protein 176A)
- ASCL5 (achaete-scute family bHLH transcription factor 5)
- SEMA6D (semaphorin 6D)
- PGF (placental growth factor)
- TMEM179 (transmembrane protein 179)
- TMEM200B (transmembrane protein 200B)
- TEX19 (testis expressed 19)
- FBXL22 (F-box and leucine rich repeat protein 22)
- ZGLP1 (zinc finger GATA like protein 1)
- TTLL13 (tubulin tyrosine ligase like 13)
- SMIM41 (small integral membrane protein 41)
- CDH17 (cadherin 17)
- XIRP2 (xin actin binding repeat containing 2)
- CTSO (cathepsin O)
- SELENOP (selenoprotein P)
- CCNP (cyclin P)
- PVALEF (parvalbumin like EF-hand containing)
- LYL1 (LYL1 basic helix-loop-helix family member)
- HCK (HCK proto-oncogene, Src family tyrosine kinase)
- MAMLD1 (mastermind like domain containing 1)
- ARG1 (arginase 1)
- BEST1 (bestrophin 1)
- TCTN2 (tectonic family member 2)
- HEMK1 (HemK methyltransferase 1, mitochondrial release factors N(5)-glutamine)
- CHRM3 (cholinergic receptor muscarinic 3)
- C6orf136 (chromosome 6 open reading frame 136)
- TOP1 (DNA topoisomerase I)
- SPATA13 (spermatogenesis associated 13)
- ENG (endoglin)
- ANKRD27 (ankyrin repeat domain 27)
- ENPP4 (ectonucleotide pyrophosphatase/phosphodiesterase 4)
- PABPC5 (poly(A) binding protein cytoplasmic 5)
- DAPK2 (death associated protein kinase 2)
- DACT3 (dishevelled binding antagonist of beta catenin 3)
- C3 (complement C3)
- SPATA12 (spermatogenesis associated 12)
- FLT3LG (fms related receptor tyrosine kinase 3 ligand)
- TMEM106A (transmembrane protein 106A)
- NLRP2 (NLR family pyrin domain containing 2)
- C2CD4C (C2 calcium dependent domain containing 4C)
- CD163L1 (CD163 molecule like 1)
- TBC1D15 (TBC1 domain family member 15)
- SON (SON DNA and RNA binding protein)
- NLRP12 (NLR family pyrin domain containing 12)
- LOC730098 (uncharacterized LOC730098)
- ZFAND4 (zinc finger AN1-type containing 4)
- ABI2 (abl interactor 2)
- RERG (RAS like estrogen regulated growth inhibitor)
- CORO1C (coronin 1C)
- SLIT2 (slit guidance ligand 2)
- PPM1E (protein phosphatase, Mg2+/Mn2+ dependent 1E)
- CDHR1 (cadherin related family member 1)
- NALCN (sodium leak channel, non-selective)
- FBXO43 (F-box protein 43)
- KRT8 (keratin 8)
- PARD6G (par-6 family cell polarity regulator gamma)
- ZNRF2 (zinc and ring finger 2)
- ELAPOR1 (endosome-lysosome associated apoptosis and autophagy regulator 1)
- VILL (villin like)
- CRYAB (crystallin alpha B)
- AGTRAP (angiotensin II receptor associated protein)
- RXRB (retinoid X receptor beta)
- RORB (RAR related orphan receptor B)
- DPY19L4 (dpy-19 like 4)
- HEXB (hexosaminidase subunit beta)
- WFDC2 (WAP four-disulfide core domain 2)
- DHFR (dihydrofolate reductase)
- TEX9 (testis expressed 9)
- TMEM63A (transmembrane protein 63A)
- FBN3 (fibrillin 3)
- RDX (radixin)
- LRTM1 (leucine rich repeat transmembrane protein 1)
- NSMCE2 (NSE2 SUMO ligase component of SMC5/6 complex)
- TRA2A (transformer 2 alpha homolog)
- IFNGR2 (interferon gamma receptor 2)
- INTS1 (integrator complex subunit 1)
- CASP8AP2 (caspase 8 associated protein 2)
- C3orf70 (chromosome 3 open reading frame 70)
- EFCAB7 (EF-hand calcium binding domain 7)
- RAPGEFL1 (Rap guanine nucleotide exchange factor like 1)
- MEIS3 (Meis homeobox 3)
- EIF5AL1 (eukaryotic translation initiation factor 5A like 1)
- NAA60 (N-alpha-acetyltransferase 60, NatF catalytic subunit)
- RAP1GAP2 (RAP1 GTPase activating protein 2)
- CDA (cytidine deaminase)
- LARGE1 (LARGE xylosyl- and glucuronyltransferase 1)
- CYB5R5 (cytochrome b5 reductase 5 (putative))
- NID1 (nidogen 1)
- USP28 (ubiquitin specific peptidase 28)
- TBCEL (tubulin folding cofactor E like)
- SYN1 (synapsin I)
- ZNF23 (zinc finger protein 23)
- PODXL (podocalyxin like)
- NAGPA (N-acetylglucosamine-1-phosphodiester alpha-N-acetylglucosaminidase)
- KCTD7 (potassium channel tetramerization domain containing 7)
- MTURN (maturin, neural progenitor differentiation regulator homolog)
- RRM1 (ribonucleotide reductase catalytic subunit M1)
- WDR82 (WD repeat domain 82)
- ERVMER34-1 (endogenous retrovirus group MER34 member 1, envelope)
- CCDC86 (coiled-coil domain containing 86)
- MORN1 (MORN repeat containing 1)
